CTC1
Homo sapiens, Harmonizome dataset CM4AI KOLF21J CRISPRi Gene Perturbation Atlas

CTS telomere maintenance complex component 1. This gene encodes a component of the CST complex. This complex plays an essential role in protecting telomeres from degradation. This protein also forms a heterodimer with the CST complex subunit STN1 to form the enzyme alpha accessory factor. This enzyme regulates DNA replication. Mutations in this gene are the cause of cerebroretinal microangiopathy with calcifications and cysts. Alternate splicing results in both coding and non-coding variants. [provided by RefSeq, Mar 2012] (NCBI Entrez Gene Database, 80169)

Set type: gene perturbation
Association: gene-gene perturbation associations by differential expression of gene A following perturbation of gene B
Measurement: gene expression by RNA-seq

Increased expression (260):
GP1BA, PERM1, GHRHR, CLCN1, CDK20, TMEM213, MROH5, KIF12, SLC5A11, FADS6, RHBG, BTN1A1, CYTIP, PLVAP, LBHD1, OR2A5, FOXP2, PRAM1, IFI16, SELENBP1, FAM229A, OIT3, KASH5, RFLNB, PIERCE2,
CLDN18, MINAR1, ARMH2, CCDC175, ADAT3, ADH6, SOX10, IL2RB, HES4, PAX9, ACTG2, SERPINA11, ZNF467, CD160, ZEB2, MYO16, AKR1C2, SPINK6, TXNDC8, NANOS3, DIO1, SERPINE1, DOCK3, GPR20, TNFAIP3,
CLEC5A, TNS4, SUSD2, PSCA, ARSI, CA7, HBA1, GFAP, TM4SF20, BLK, B3GNT6, WNT8B, CDKN2B, PAX6, NPSR1, PLCH2, FOXJ1, DRP2, CIMAP2, SAG, MIOX, DOK2, MYL10, RASD1, TAF15,
OSTN, UBE2QL1, CSAG3, WDR93, MOV10L1, KLB, FMO3, FMO1, LIPT2-AS1, SYT15B, ALKAL1, TAMALIN, CFAP119, CCN3, ACP3, GPR34, CADM2, MYH3, CXCL13, SHC4, STARD6, LTBP2, OAS1, COX7A1, FRAS1,
SLC22A16, LTC4S, FER1L6, GJA9, PLEKHG7, LURAP1L, MYO7A, TEX101, CHRD, OLAH, PGA5, PLB1, BARX2, TATDN2, IAPP, OR11A1, OR2AT4, CATSPER3, MEOX2, ANXA10, CKM, PROKR1, OVCH2, SDS, FCN3,
BMX, EBF3, GFI1B, AKR1B10, DNAJB13, CNTF, GRIN1, MAGEB17, RSPH10B2, SCNN1B, NTSR1, ANKRD53, FOXO1, TOPAZ1, IL12A, TF, ZMYND15, TRAK2, SV2B, HNRNPL, OLFML1, SERINC4, IL1A, IFITM5, SLC6A13,
P2RY13, PCDHGA7, CAGE1, SLC7A9, ZCCHC12, KLHL6, GRK7, PRR35, KLK4, AQP8, SLC31A2, FAM163A, IL21R, DRD3, TRHR, SLC10A4, ARID5A, BTG4, ACRBP, KRTAP13-4, ISLR2, SPINT4, NPY2R, CD101, FCER1G,
GOLGA8K, ETV2, CCDC178, ITIH6, PRR22, HIC1, GPAT2, NWD2, GOLGA8R, SPN, TM4SF19, RASA4, HSD11B1, ADAM29, SAP25, CTSS, TMEM45B, GPR62, CHRM4, GPR45, ANGPTL6, RIBC2, POMT1, TSPAN19, ZNF648,
PRCD, ZNF835, ZNF804B, GABRE, PAQR3, RAB37, SLC6A3, EBF1, ACBD7, ANGPTL7, TRDN, PCYOX1, VIPR1, CEP95, SMO, ARPC4, FOXO6, MCAM, TM7SF3, GRIA1, GATD3, LAT2, SON, PRCP, PHF14,
GALNT17, CDRT4, SLC75A1, HERC5, MYO5C, ALDH1B1, LZTR1, ZNF639, DAB1, INTS4, SSBP2, NKAIN3, RETREG3, METTL25, TAF3, KMT5A, TNFAIP8, TTLL1, ADGRV1, SRA1, FBLN5, TCEAL1, GUCY1A2, STAMBP, NR2C2AP,
B3GALT1, ZNF226, PLCL2, MND1, NFKBIZ, MPRIP, TRAM2, ARL8B, COIL, RYBP

Decreased expression (114):
- MIF4GD (MIF4G domain containing)
- GALT (galactose-1-phosphate uridylyltransferase)
- KCNC3 (potassium voltage-gated channel subfamily C member 3)
- MAT1A (methionine adenosyltransferase 1A)
- TSR3 (TSR3 ribosome maturation factor)
- LSMEM2 (leucine rich single-pass membrane protein 2)
- DGKQ (diacylglycerol kinase theta)
- SCAND3 (SCAN domain containing 3)
- TRAPPC14 (trafficking protein particle complex subunit 14)
- SOX15 (SRY-box transcription factor 15)
- KCNH1 (potassium voltage-gated channel subfamily H member 1)
- FGFBP3 (fibroblast growth factor binding protein 3)
- MYH10 (myosin heavy chain 10)
- RSPH14 (radial spoke head 14 homolog)
- IRX3 (iroquois homeobox 3)
- KIF1A (kinesin family member 1A)
- POPDC3 (popeye domain cAMP effector 3)
- CBR3 (carbonyl reductase 3)
- TCF15 (transcription factor 15)
- PIWIL4 (piwi like RNA-mediated gene silencing 4)
- GNB3 (G protein subunit beta 3)
- C4orf50 (chromosome 4 open reading frame 50)
- EMCN (endomucin)
- SPESP1 (sperm equatorial segment protein 1)
- FAM194C (family with sequence similarity 194 member C)
- CCT6B (chaperonin containing TCP1 subunit 6B)
- NOXO1 (NADPH oxidase organizer 1)
- RAI2 (retinoic acid induced 2)
- GPR162 (G protein-coupled receptor 162)
- BBS2 (Bardet-Biedl syndrome 2)
- BRF1 (BRF1 general transcription factor IIIB subunit)
- KCNAB3 (potassium voltage-gated channel subfamily A regulatory beta subunit 3)
- FLT3LG (fms related receptor tyrosine kinase 3 ligand)
- FAM110D (family with sequence similarity 110 member D)
- TMEM100 (transmembrane protein 100)
- TCF24 (transcription factor 24)
- TGM2 (transglutaminase 2)
- RGN (regucalcin)
- DNAJC15 (DnaJ heat shock protein family (Hsp40) member C15)
- UNC5CL (unc-5 family C-terminal like)
- GNRH1 (gonadotropin releasing hormone 1)
- LDB3 (LIM domain binding 3)
- PNMA8A (PNMA family member 8A)
- PLAC1 (placenta associated 1)
- AKR7A3 (aldo-keto reductase family 7 member A3)
- TEPSIN (TEPSIN adaptor related protein complex 4 accessory protein)
- AOC2 (amine oxidase copper containing 2)
- TIAL1 (TIA1 cytotoxic granule associated RNA binding protein like 1)
- LIF (LIF interleukin 6 family cytokine)
- KLRB1 (killer cell lectin like receptor B1)
- ZDHHC11B (zDHHC palmitoyltransferase 11B (putative))
- KCNJ11 (potassium inwardly rectifying channel subfamily J member 11)
- FSTL5 (follistatin like 5)
- DAD1 (defender against cell death 1)
- ABHD14B (abhydrolase domain containing 14B)
- DUSP1 (dual specificity phosphatase 1)
- FAM174B (family with sequence similarity 174 member B)
- GABRD (gamma-aminobutyric acid type A receptor subunit delta)
- UNC93B1 (unc-93B1 regulator of TLR signaling)
- PCDHGB7 (protocadherin gamma subfamily B, 7)
- TTLL10 (tubulin tyrosine ligase like 10)
- MGAT1 (alpha-1,3-mannosyl-glycoprotein 2-beta-N-acetylglucosaminyltransferase)
- OTUD4 (OTU deubiquitinase 4)
- RIMS4 (regulating synaptic membrane exocytosis 4)
- NAV1 (neuron navigator 1)
- GTPBP4 (GTP binding protein 4)
- TFE3 (transcription factor binding to IGHM enhancer 3)
- EFEMP1 (EGF-like fibulin extracellular matrix protein 1)
- POLR1B (RNA polymerase I subunit B)
- TROAP (trophinin associated protein)
- VPS13B (vacuolar protein sorting 13 homolog B)
- CRYZ (crystallin zeta)
- NECAP1 (NECAP endocytosis associated 1)
- GUK1 (guanylate kinase 1)
- SNW1 (SNW domain containing 1)
- DYRK4 (dual specificity tyrosine phosphorylation regulated kinase 4)
- HGSNAT (heparan-alpha-glucosaminide N-acetyltransferase)
- SH2B1 (SH2B adaptor protein 1)
- NCAPD2 (non-SMC condensin I complex subunit D2)
- MRPL21 (mitochondrial ribosomal protein L21)
- SIN3A (SIN3 transcription regulator family member A)
- ZNF483 (zinc finger protein 483)
- DNAJB6 (DnaJ heat shock protein family (Hsp40) member B6)
- SAXO6 (stabilizer of axonemal microtubules 6)
- ANKRD36C (ankyrin repeat domain 36C)
- F3 (coagulation factor III, tissue factor)
- NRBP2 (nuclear receptor binding protein 2)
- ANO9 (anoctamin 9)
- PDE8B (phosphodiesterase 8B)
- OGN (osteoglycin)
- RNF125 (ring finger protein 125)
- SARS1 (seryl-tRNA synthetase 1)
- PROSER1 (proline and serine rich 1)
- STK26 (serine/threonine kinase 26)
- ELF2 (E74 like ETS transcription factor 2)
- COMMD5 (COMM domain containing 5)
- ARHGAP5 (Rho GTPase activating protein 5)
- CFD (complement factor D)
- PDZK1 (PDZ domain containing 1)
- PYROXD2 (pyridine nucleotide-disulphide oxidoreductase domain 2)
- GRHL3 (grainyhead like transcription factor 3)
- ZNF491 (zinc finger protein 491)
- TBX6 (T-box transcription factor 6)
- SFPQ (splicing factor proline and glutamine rich)
- IPO8 (importin 8)
- SORBS3 (sorbin and SH3 domain containing 3)
- CEP57 (centrosomal protein 57)
- SUB1 (SUB1 regulator of transcription)
- BRSK1 (BR serine/threonine kinase 1)
- TSLIG3A (tRNA splicing ligase complex subunit 3A)
- ERI1 (exoribonuclease 1)
- NME9 (NME/NM23 family member 9)
- ERC2 (ELKS/RAB6-interacting/CAST family member 2)
- DCUN1D5 (defective in cullin neddylation 1 domain containing 5)
